# Procainamide (hydrochloride)_A-172

Organism: Homo sapiens
Source: Harmonizome dataset Tahoe Therapeutics Tahoe 100M Perturbation Atlas
Set type: drug perturbation
Association: gene-drug perturbation associations by differential expression of gene following drug perturbation
Measurement: gene expression by RNA-seq

Procainamide (hydrochloride) perturbation in A-172 cell line (Tahoe Therapeutics)

Increased expression (100):
- SPARC (secreted protein acidic and cysteine rich)
- MYADM (myeloid associated differentiation marker)
- CLU (clusterin)
- MSN (moesin)
- SETD5 (SET domain containing 5)
- ZFP36L1 (ZFP36 like 1 zinc finger CCCH-type)
- FOSL1 (FOS like 1, AP-1 transcription factor subunit)
- KCNQ5 (potassium voltage-gated channel subfamily Q member 5)
- TRIO (trio Rho guanine nucleotide exchange factor)
- PCBP2 (poly(rC) binding protein 2)
- TIMP2 (TIMP metallopeptidase inhibitor 2)
- NFE2L1 (NFE2 like bZIP transcription factor 1)
- EGLN1 (egl-9 family hypoxia inducible factor 1)
- CRIM1 (cysteine rich transmembrane BMP regulator 1)
- LUC7L3 (LUC7 like 3 pre-mRNA splicing factor)
- RPS2 (ribosomal protein S2)
- ZEB1 (zinc finger E-box binding homeobox 1)
- HILPDA (hypoxia inducible lipid droplet associated)
- ZFP36 (ZFP36 zinc finger CCCH-type)
- MNT (MAX network transcriptional repressor)
- MT2A (metallothionein 2A)
- VMP1 (vacuole membrane protein 1)
- ZNF292 (zinc finger protein 292)
- DDIT4 (DNA damage inducible transcript 4)
- P4HA1 (prolyl 4-hydroxylase subunit alpha 1)
- WAC (WW domain containing adaptor with coiled-coil)
- ABI3BP (ABI family member 3 binding protein)
- DCLK2 (doublecortin like kinase 2)
- GOLGA4 (golgin A4)
- RPL21 (ribosomal protein L21)
- TMF1 (TATA element modulatory factor 1)
- HNRNPU (heterogeneous nuclear ribonucleoprotein U)
- PNISR (PNN interacting serine and arginine rich protein)
- KMT2E (lysine methyltransferase 2E (inactive))
- HSP90AB1 (heat shock protein 90 alpha family class B member 1)
- NFAT5 (nuclear factor of activated T cells 5)
- NCOR2 (nuclear receptor corepressor 2)
- UBR2 (ubiquitin protein ligase E3 component n-recognin 2)
- ESYT2 (extended synaptotagmin 2)
- SLC8A1 (solute carrier family 8 member A1)
- CD109 (CD109 molecule)
- PABPN1 (poly(A) binding protein nuclear 1)
- AGPAT5 (1-acylglycerol-3-phosphate O-acyltransferase 5)
- ABCC4 (ATP binding cassette subfamily C member 4 (PEL blood group))
- C1orf21 (chromosome 1 open reading frame 21)
- COL8A1 (collagen type VIII alpha 1 chain)
- PNN (pinin, desmosome associated protein)
- CYLD (CYLD lysine 63 deubiquitinase)
- CCNL1 (cyclin L1)
- ZMIZ1 (zinc finger MIZ-type containing 1)
- CACNA2D3 (calcium voltage-gated channel auxiliary subunit alpha2delta 3)
- SOX9 (SRY-box transcription factor 9)
- POTEF (POTE ankyrin domain family member F)
- DSCAM (DS cell adhesion molecule)
- MLLT10 (MLLT10 histone lysine methyltransferase DOT1L cofactor)
- BHLHE40 (basic helix-loop-helix family member e40)
- PPP1R15A (protein phosphatase 1 regulatory subunit 15A)
- HSP90AA1 (heat shock protein 90 alpha family class A member 1)
- CXXC5 (CXXC finger protein 5)
- MIER1 (MIER1 transcriptional regulator)
- IGF2BP2 (insulin like growth factor 2 mRNA binding protein 2)
- KDM6A (lysine demethylase 6A)
- FAM193B (family with sequence similarity 193 member B)
- RPS12 (ribosomal protein S12)
- MMP12 (matrix metallopeptidase 12)
- SRSF11 (serine and arginine rich splicing factor 11)
- ANKRD33B (ankyrin repeat domain 33B)
- FAM13A (family with sequence similarity 13 member A)
- SBF2 (SET binding factor 2)
- UBA6 (ubiquitin like modifier activating enzyme 6)
- SLC7A5 (solute carrier family 7 member 5)
- RBM39 (RNA binding motif protein 39)
- MBNL1 (muscleblind like splicing regulator 1)
- SSBP2 (single stranded DNA binding protein 2)
- ADM (adrenomedullin)
- FXR1 (FMR1 autosomal homolog 1)
- YWHAQ (tyrosine 3-monooxygenase/tryptophan 5-monooxygenase activation protein theta)
- TPM3 (tropomyosin 3)
- EIF4B (eukaryotic translation initiation factor 4B)
- RNF24 (ring finger protein 24)
- PABPC1 (poly(A) binding protein cytoplasmic 1)
- HNRNPM (heterogeneous nuclear ribonucleoprotein M)
- WDR43 (WD repeat domain 43)
- FNIP2 (folliculin interacting protein 2)
- RNMT (RNA guanine-7 methyltransferase)
- PML (PML nuclear body scaffold)
- BNIP3 (BCL2 interacting protein 3)
- MSI2 (musashi RNA binding protein 2)
- TSC22D2 (TSC22 domain family member 2)
- HELZ (helicase with zinc finger)
- PIAS1 (protein inhibitor of activated STAT 1)
- ITSN1 (intersectin 1)
- ATL3 (atlastin GTPase 3)
- ROBO1 (roundabout guidance receptor 1)
- ATP2C1 (ATPase secretory pathway Ca2+ transporting 1)
- RBM25 (RNA binding motif protein 25)
- MTR (5-methyltetrahydrofolate-homocysteine methyltransferase)
- ADARB1 (adenosine deaminase RNA specific B1)
- GADD45B (growth arrest and DNA damage inducible beta)
- LUC7L (LUC7 like)

Decreased expression (100):
- HSPA5 (heat shock protein family A (Hsp70) member 5)
- VIM (vimentin)
- LOX (lysyl oxidase)
- TMSB10 (thymosin beta 10)
- AHNAK (AHNAK nucleoprotein)
- DCBLD2 (discoidin, CUB and LCCL domain containing 2)
- SERPINE1 (serpin family E member 1)
- THBS2 (thrombospondin 2)
- PODXL (podocalyxin like)
- COL3A1 (collagen type III alpha 1 chain)
- HSP90B1 (heat shock protein 90 beta family member 1)
- GAPDH (glyceraldehyde-3-phosphate dehydrogenase)
- FBN1 (fibrillin 1)
- HLA-B (major histocompatibility complex, class I, B)
- S100A10 (S100 calcium binding protein A10)
- MAP1B (microtubule associated protein 1B)
- CANX (calnexin)
- ANXA2 (annexin A2)
- CD44 (CD44 molecule (IN blood group))
- TMSB4X (thymosin beta 4 X-linked)
- PTMA (prothymosin alpha)
- LOC112694756 (uncharaterized LOC112694756)
- COL5A2 (collagen type V alpha 2 chain)
- LOXL2 (lysyl oxidase like 2)
- COL1A2 (collagen type I alpha 2 chain)
- CALR (calreticulin)
- CCND1 (cyclin D1)
- S100A6 (S100 calcium binding protein A6)
- NAV1 (neuron navigator 1)
- TPM4 (tropomyosin 4)
- SCD (stearoyl-CoA desaturase)
- APP (amyloid beta precursor protein)
- P4HA2 (prolyl 4-hydroxylase subunit alpha 2)
- PARP14 (poly(ADP-ribose) polymerase family member 14)
- NDRG1 (N-myc downstream regulated 1)
- CAVIN1 (caveolae associated protein 1)
- MDM2 (MDM2 proto-oncogene)
- RSAD2 (radical S-adenosyl methionine domain containing 2)
- DKK3 (dickkopf Wnt signaling pathway inhibitor 3)
- HLA-C (major histocompatibility complex, class I, C)
- LMNA (lamin A/C)
- ARHGEF10 (Rho guanine nucleotide exchange factor 10)
- ARPC2 (actin related protein 2/3 complex subunit 2)
- PLAT (plasminogen activator, tissue type)
- FSTL1 (follistatin like 1)
- ABCA1 (ATP binding cassette subfamily A member 1)
- IRF2BP2 (interferon regulatory factor 2 binding protein 2)
- STAT1 (signal transducer and activator of transcription 1)
- IGFBP3 (insulin like growth factor binding protein 3)
- AHNAK2 (AHNAK nucleoprotein 2)
- CTSB (cathepsin B)
- ERRFI1 (ERBB receptor feedback inhibitor 1)
- UBC (ubiquitin C)
- SPTBN1 (spectrin beta, non-erythrocytic 1)
- LDHA (lactate dehydrogenase A)
- HLA-E (major histocompatibility complex, class I, E)
- RNF213 (ring finger protein 213)
- HDLBP (high density lipoprotein binding protein)
- SUCNR1 (succinate receptor 1)
- NPR2 (natriuretic peptide receptor 2)
- PKM (pyruvate kinase M1/2)
- SOD2 (superoxide dismutase 2)
- ZBTB20 (zinc finger and BTB domain containing 20)
- YWHAZ (tyrosine 3-monooxygenase/tryptophan 5-monooxygenase activation protein zeta)
- PJA2 (praja ring finger ubiquitin ligase 2)
- TPT1 (tumor protein, translationally-controlled 1)
- CD99 (CD99 molecule (Xg blood group))
- SH3KBP1 (SH3 domain containing kinase binding protein 1)
- IFI16 (interferon gamma inducible protein 16)
- RPS24 (ribosomal protein S24)
- ARF1 (ARF GTPase 1)
- ACTG1 (actin gamma 1)
- PGK1 (phosphoglycerate kinase 1)
- FBXL7 (F-box and leucine rich repeat protein 7)
- SLC38A1 (solute carrier family 38 member 1)
- NAV2 (neuron navigator 2)
- RPL35A (ribosomal protein L35a)
- LIMS1 (LIM zinc finger domain containing 1)
- FTH1 (ferritin heavy chain 1)
- COL5A1 (collagen type V alpha 1 chain)
- OSMR (oncostatin M receptor)
- SFTPA2 (surfactant protein A2)
- FLNA (filamin A)
- ZNFX1 (zinc finger NFX1-type containing 1)
- BSG (basigin (Ok blood group))
- HS3ST3A1 (heparan sulfate-glucosamine 3-sulfotransferase 3A1)
- HSPA13 (heat shock protein family A (Hsp70) member 13)
- SAMD9 (sterile alpha motif domain containing 9)
- GNB4 (G protein subunit beta 4)
- LMAN1 (lectin, mannose binding 1)
- KLF7 (KLF transcription factor 7)
- TUBB4B (tubulin beta 4B class IVb)
- GLG1 (golgi glycoprotein 1)
- IFIT3 (interferon induced protein with tetratricopeptide repeats 3)
- ZNF217 (zinc finger protein 217)
- SQSTM1 (sequestosome 1)
- SLFN5 (schlafen family member 5)
- NF1 (neurofibromin 1)
- NT5E (5'-nucleotidase ecto)
- AKAP12 (A-kinase anchoring protein 12)
